Silenced gene: EIF4G1
Species: Homo sapiens
Database: CM4AI KOLF21J CRISPRi Gene Perturbation Atlas, Harmonizome

Up-regulated genes (339):
ABI3, ABLIM3, ACAD9, ADAM15, ADAM8, ADAMTSL5, ADM, ADRA1B, AK2, AKR7A3, ANKRD62, ANO5, AP1M2, ARHGAP36, ARHGEF15, ASB5, BEND7, BEST3, BFAR, BRD3OS, BRDT, BRWD3, BSX, BTK, C1orf198,
C7orf33, C8orf90, CACNG3, CAPN14, CAPNS2, CBLIF, CCDC195, CCDC86, CCKBR, CCL15, CCR6, CD1D, CD84, CDCP2, CDHR5, CEBPE, CFHR1, CHST11, CIDEB, CIMIP2A, CKB, CLCNKA, CLEC14A, CLEC18B, CLK3,
COX7C, CPAP, CPLX3, CRHBP, CRY1, CRYBB2, CSF3R, CYLC1, CYP17A1, CYP4A22, DCDC2, DCLK1, DDI2, DDX10, DDX47, DEFB107B, DGKB, DIXDC1, DNAAF6, DNAH10, DRC7, DSPP, DYDC2, EBI3, EDN1,
EEF1A1, EEF1B2, EEF1G, EFHC1, EFR3B, EGFL6, EIF3A, EIF3L, EIF4B, EPHB6, ERVV-2, ESYT2, ETV2, EYS, F7, FAM222A, FBL, FGF9, FKRP, FOXG1, FOXP4, FPR1, FZD1, GABRA6, GADL1,
GBA2, GBA3, GFRA3, GIGYF2, GJA5, GJD2, GLUD2, GPC3, GPR179, GPT, GREM1, GREP1, GSG1, GYS2, H1-0, H2BK1, H2BW2, HBG2, HCRTR2, HDGF, HECA, HES2, HEY1, HIBCH, HK3,
HOGA1, HS3ST5, HSD17B13, HSD17B4, HTR2B, IFIT3, IFITM2, IGFL3, IL17B, IL5, IMPDH2, IRAG2, IRX5, IZUMO3, JCHAIN, KAT5, KCNA2, KCNE1, KCNJ10, KCTD18, KIAA1210, KLKB1, KRT12, KRTAP12-2, LOC114841035,
LOC122526780, LOC122539214, LOC728743, LRRN4, MAP2K2, MAP3K19, MAPK11, MAPK8IP2, MB, MELTF, MEX3C, MMP10, MORN5, MS4A6E, MSMP, MST1, MXRA7, MYADML2, MYL4, MYL9, MYLK2, MYMK, MYPN, NACA, NDUFA11,
NLRP7, NPPA, NRG3, NRIP3, NUDCD1, NXF2, NYNRIN, OMA1, OR10A6, OR2A1, OR2AG2, OR56B1, OR9H1, OR9Q1, OXER1, P2RX5, P2RX7, PABPC1, PAGE4, PAX7, PCDHGA1, PCDHGA9, PCNX3, PDE6A, PECAM1,
PKN3, PLEKHG7, PLK5, PLXDC1, PRDM1, PRKAG3, PRR29, PTCRA, PTF1A, PTPRQ, RAB25, RACK1, REP15, RIOK3, RLBP1, RNF103, RPL10, RPL10A, RPL11, RPL12, RPL13, RPL13A, RPL15, RPL17, RPL18,
RPL18A, RPL23, RPL23A, RPL26, RPL3, RPL30, RPL32, RPL34, RPL35, RPL36, RPL36A, RPL37A, RPL39, RPL4, RPL5, RPL7, RPL7A, RPL8, RPL9, RPLP1, RPLP2, RPS10, RPS11, RPS12, RPS13,
RPS15A, RPS16, RPS17, RPS18, RPS2, RPS20, RPS21, RPS23, RPS24, RPS25, RPS27, RPS28, RPS29, RPS3, RPS3A, RPS4X, RPS5, RPS6, RPS8, RPS9, RPSA, SAXO4, SDHB, SEMA3A, SEMA6B,
SERPINA11, SFTA2, SH3BGR, SIM1, SKOR1, SLC17A3, SLC25A5, SLC25A6, SLC38A8, SLC52A1, SLC7A4, SLC9C1, SLFN14, SLITRK1, SMCO1, SNTG2, SPDEF, SPDYE8, SPMIP7, SRC, SST, ST14, ST6GALNAC1, ST6GALNAC2, STAT4,
STRAP, SULT6B1, SYCP2, TAPBPL, TDO2, TEAD1, TEP1, TFAP2A, TMEM106C, TMEM33, TMIE, TMIGD2, TMOD4, TMPRSS11F, TMPRSS15, TMTC3, TPSD1, TRIM55, TSLP, TUBB, TUT4, TXNIP, UBA5, UBA52, UBE2A,
VAMP3, VAV1, WNT4, XIRP2, XKR3, XPO6, ZCCHC18, ZMIZ2, ZMYND10, ZNF155, ZNF384, ZNF385C, ZNF626, ZNF655
